Organism: Homo sapiens
Source: Enrichr library HDSigDB Human 2021
Set type: gene signatures collected for Huntington's disease research
Resource: https://www.hdinhd.org/

Genes (747):
AARS2, ABCC8, ABHD14B, ABHD18, ACER2, ACSS1, ACTN2, ADAMTSL4, ADAR, ADCY1, ADCY4, ADCY6, ADPGK, ADRA1A, ADRA1D, AGAP2, AGRN, AGTRAP, AIG1, AIMP2, ALDH1L1, ALOX12, ANAPC1, ANK3, ANKRD35,
ANKZF1, ANO4, ANXA4, AOPEP, AP4B1, APEX2, APP, ARFGEF2, ARFIP2, ARHGAP24, ARHGAP44, ARHGEF4, ARID5A, ARID5B, ARL6IP5, ARMH4, ARRDC3, ARRDC5, ASTN2, ATOH8, ATP13A1, ATP1A2, ATP1A3, ATP1B2, ATP1B4,
ATP8A2, ATP9A, ATRNL1, ATXN10, B3GAT1, BAG3, BAIAP2, BARD1, BCL7A, BCL9L, BGN, BICRA, BRCA1, BRD3, BRSK1, CA10, CA14, CA4, CACNA2D2, CACNA2D4, CADM1, CALML3, CAMK1D, CAMK2B, CAMK2D,
CAMKV, CAPN5, CARMIL1, CATSPER2, CATSPER4, CBX4, CCDC110, CCDC57, CCDC85A, CCN1, CCNDBP1, CCNI, CD109, CD276, CD68, CDC14B, CDC14C, CDH3, CDK14, CDKL1, CDKL2, CEACAM1, CEACAM21, CEACAM5, CEACAM6,
CEACAM7, CELSR3, CENPN, CEP126, CEP128, CETN3, CHRDL2, CHRNA9, CILK1, CILP, CIMAP1C, CIMAP3, CITED1, CKMT1A, CKMT1B, CLCA1, CLEC18A, CLEC18B, CLEC18C, CLIP3, CLK2, CLSTN2, CMBL, CMPK2, CNNM2,
CNTNAP2, CNTNAP4, COASY, COL14A1, COL4A1, COL5A1, COL7A1, COMTD1, COPRS, COQ8B, CPD, CPEB2, CPNE2, CPSF1, CRIP3, CSPG4, CTNNA3, CTSK, CUL7, CUX2, CXADR, CYP26B1, CYP46A1, DAB2, DCAF12L1,
DCAF12L2, DCDC2, DCK, DDIT3, DDX60, DEUP1, DGKA, DGKZ, DHDDS, DHX9, DIAPH1, DIP2B, DIXDC1, DMAC2, DMPK, DNAJA4, DNAJB9, DNAJC1, DNAJC3, DNASE2B, DNM1, DNMT1, DOT1L, DRC8, DRC9,
DRGX, DROSHA, DSCAM, DSTN, DTX3L, DUS2, DUSP18, DUSP23, DUSP5, DUSP7, DVL3, DYRK1B, DZANK1, E2F2, EBP, EDEM1, EDNRA, EID2, EIF3A, EIF4EBP3, ELK4, ELN, ENAH, ENPP6, EPAS1,
EPPK1, EPS8, ERBB2, ERGIC1, EVI2A, EXPH5, F8A1, F8A2, F8A3, FAAP20, FAAP24, FAM110A, FAM117A, FAM167A, FAM171B, FAM186B, FARP1, FASN, FBRSL1, FBXL20, FBXL22, FCER1A, FCHSD1, FHL1, FHOD3,
FLNC, FNDC3A, FOSL1, FREM2, FUBP1, FUS, FZD1, FZD5, GABRE, GALNT7, GATA2, GBE1, GBP4, GBP7, GCA, GCH1, GCK, GFI1, GGA2, GIPC3, GJA4, GLI2, GLI3, GLIS3, GNAL,
GOLGA7B, GOLIM4, GOT2, GPLD1, GPR137, GPR176, GPR27, GRAMD2B, GRB14, GRIN3B, GSDME, GSTA1, GSTA2, GSTA3, GSTA5, GYS1, H2BC13, H2BC5, HCFC1R1, HCN2, HCN4, HELB, HIRIP3, HIVEP1, HK2,
HLX, HOXB5, HR, HSD3B7, HSPA2, HSPA5, HSPB1, HSPB6, ICAM4, IDH1, IFIT2, IFIT3, IFT81, IGBP1, IGBP1C, IGF2, IGFBP2, IGFLR1, IL12RB2, IL1RAPL2, INF2, INHA, INPP1, INPP4A, INPP4B,
INPP5J, IP6K3, IQCJ-SCHIP1, IRF5, IRGQ, IRX3, ITGA10, ITGA5, ITGAV, IWS1, JAK3, JUN, KATNAL1, KCNH2, KCNK5, KCNN2, KCNN3, KCNQ3, KCNS3, KCP, KCTD4, KIAA0513, KIAA1217, KIDINS220, KIF11,
KIFC1, KLC3, KLF7, KLHL23, KLHL32, KLHL34, KRT222, LAMA5, LAMB2, LAMC1, LAMC2, LANCL1, LHX2, LINGO1, LMCD1, LMO1, LMO7, LMOD1, LMOD2, LNPK, LONRF2, LPIN3, LRP11, LRP3, LRPPRC,
LRRC3B, LRRC4, LRRK1, LTBP1, LYNX1, LYNX1-SLURP2, LYRM4, MADD, MAGT1, MAMDC4, MAML3, MANBA, MANEAL, MANF, MANSC1, MAP1A, MAP1B, MAP2K3, MAP2K6, MAP3K12, MAP7D3, MAPK8IP3, MARCHF9, MARK1, MAS1,
MBOAT2, MCM3, METTL27, MID1IP1, MID2, MIEF1, MMP16, MMP2, MN1, MND1, MORC1, MORC2, MRC1, MRPS14, MSH6, MTA3, MTX2, MUC1, MUC4, MYBPH, MYCBP, MYH1, MYH10, MYMK, MYO1A,
MYO1B, MYO5A, MYO5B, NACA, NAPRT, NAV3, NBR1, NCALD, NCAM1, NCKAP1, NECTIN1, NEFM, NEIL2, NES, NEU2, NF1, NFATC2, NFKBID, NFRKB, NGEF, NLGN1, NLN, NMI, NOCT, NOTCH3,
NOVA2, NPPA, NRAP, NRG4, NRGN, NRIP1, NSUN6, NTAQ1, NTNG2, NUDT16, NUDT5, NUP188, NUP214, NXN, OBSL1, ODF2, OGA, OGDHL, OLFM2, OPN1SW, OSBPL10, OSBPL3, OSBPL6, OXTR, P2RY1,
PACS1, PAFAH1B3, PALM2AKAP2, PAQR7, PAQR8, PAQR9, PARD3B, PARM1, PARP12, PCBP3, PCDHB4, PCDHB5, PCDHB6, PDE10A, PDE1B, PDE8A, PDGFRB, PDXDC1, PDXDC2P, PEG3, PELI2, PER2, PERP, PGAP6, PGC,
PGM5, PHKA2, PHLDA3, PHRF1, PHYHD1, PHYKPL, PI4K2B, PIGO, PIGQ, PIK3CB, PKHD1, PKP2, PLA2G12A, PLCB4, PLEKHA5, PLEKHA6, PLEKHO1, PLIN4, PLK5, PLXDC1, PMF1, PMF1-BGLAP, PMS2, POC1A, POFUT4,
POLQ, POLR1B, POM121, POM121B, POM121C, PPARGC1B, PPM1E, PPP1R14B, PRC1, PREPL, PRICKLE1, PRICKLE3, PRIMPOL, PRKCI, PRKCZ, PRKD1, PROSER1, PROSER2, PROSER3, PRR12, PRRC1, PSG1, PSG3, PSG4, PSG6,
PSG7, PSG8, PSG9, PTHLH, PTK7, PTPN14, PTPRD, PTTG1IP, PUM3, QSOX1, RAB11FIP5, RAD51AP1, RAD52, RAPH1, RARS2, RASGEF1B, RASL11B, RBM10, RBM38, RBM4, REC8, RFTN1, RGL2, RHBDL1, RHPN2,
RHPN2P1, RIPOR1, RNASE2, RNASE3, RNF115, RNF123, ROM1, RPL34, RPS3A, RPS6KA3, RPS6KC1, RRAD, RRP12, RSAD2, RTEL1, RTL1, RTN3, RUSC2, SACK1H, SAP130, SAP30, SARS2, SAT1, SBK1, SCHIP1,
SCUBE2, SDC2, SDSL, SEC16A, SEC24B, SERPINB1, SERPINE1, SFRP2, SFSWAP, SFXN4, SH3BP5L, SH3GL3, SH3RF3, SHANK3, SHBG, SHC4, SHMT1, SIDT1, SIGLEC1, SIGLEC24P, SIGLECL1, SIKE1, SLC16A13, SLC16A2, SLC16A6,
SLC22A4, SLC22A7, SLC23A3, SLC24A2, SLC25A22, SLC37A1, SLC38A3, SLC3A1, SLC43A2, SLC45A3, SLC46A3, SLC47A1, SLC47A2, SLC7A1, SLC7A6, SLC9B2, SLCO5A1, SLIT3, SLN, SMOC1, SMPDL3B, SND1, SNTB1, SNTB2, SORBS1,
SOX13, SOX9, SP2, SPATA24, SPATA33, SPECC1, SPICE1, SPOCK2, SPRY4, SPSB1, SPSB2, SREK1, SRPK2, SRRM1, SRXN1, ST3GAL5, ST6GALNAC4, STC2, STK32B, STRN4, STYXL2, SULF2, SYN2, SYNJ2, SYT9,
SYTL1, TAC1, TACC2, TAF15, TAFA5, TBC1D1, TBC1D2, TBX18, TCF19, TDRD6, TEDC2, TELO2, TGM4, TH, THBS3, TIAM2, TIMM9, TJAP1, TLCD5, TLE4, TLR3, TLR5, TLR7, TMC7, TMEM132A,
TMEM150C, TMEM165, TMEM201, TMEM266, TMEM62, TMEM65, TMEM8B, TNFRSF21, TNNI3, TP73, TPM2, TPRA1, TRAF3, TRAPPC14, TRIM16, TRIM16L, TRIM46, TRIM7, TSPAN4, TSPAN5, TTC21B, TTC39C, TTC9, TTI2, TUBB6,
TUSC1, TXNDC11, UBAP2, UBE2J1, UBE4A, UBE4B, UCHL1, UCP2, UNC5A, UNK, USH1C, USP28, USP53, USP54, UVRAG, VEGFD, VPS33B, VSIG4, VWA3A, WDPCP, WDR11, WDR13, WDR91, WFS1, XBP1,
XDH, XIRP1, YDJC, ZBED3, ZC3H6, ZFAND4, ZFP57, ZFPM1, ZFPM2, ZFR2, ZGLP1, ZMIZ1, ZMYM6, ZNF274, ZNF335, ZNF385B, ZNF503, ZNF579, ZNF710, ZNF784, ZNF827, ZP2

Set: Genes Up-Regulated In Expression In Quadriceps Muscle Of 16 Wk Mbnl1 KO Myotonic Dystrophy Mice GSE39911
Study: GSE39911
